TRICHLOROETHYLENE 6575 mouse GSE24278 sample 3310
Mus musculus, Enrichr library Drug Perturbations from GEO

Study: GSE24278
Set type: genes differentially expressed after treatment with a drug or compound
Resource: http://www.ncbi.nlm.nih.gov/geo/

Up-regulated or higher (338):
Rasl2-9, Cyp3a13, LOC269472, Il1a, Pnpla3, Akr1b7, Ethe1, Neu3, Slco1a5, Rnf144b, Upk1b, Avpr1a, Rnf11, Fank1, Rec114, Pax8, Ahr, Xlr4b, Snx7, Lmod1, St6gal2, Slc41a2, Bmal1, Stx19, Apol9a,
Nudt16l2, Wnt3, Cdc7, Zfp69, Diaph3, Or4c35, 2210019G11Rik, Mrap, Slc24a5, Degs1l, Tuba-rs1, Il18r1, Cyp2b13, Igfbp1, Efcab10, Cxcl10, Spdl1, Psmd14, Parp16, D430006K04, Wfdc3, Zfp607a, Ptges3l, Cybrd1, Oxnad1,
G0s2, Armcx4, Derl3, Prg4, Nudt17, Acnat2, Angptl3, Apol7a, Ddc, Gsta4, Uba5, Insc, Acmsd, Rtp4, Ang4, Mrpl15, Creg1, Hoxc10, Ccnb1ip1, St8sia6, Cyp2c65, Zfp979, C730002L08Rik, Jhy, Zfp324,
Egr1, Ugt2b34, Gsta2, Lpcat2, Col13a1, Atf3, Pgm5, Pnpt1, Ppa1, Rpp30, A930038B10Rik, Tax1bp3, Mx2, Leap2, Insig2, Akr1d1, Gldc, Jam2, Chrm3, Wdr76, 2210418O10Rik, Or4c120, S1pr5, Ppp1r3b, Ang2,
Cyp1a1, Esr1, Dusp1, Rps4l, Dusp6, Cd207, Epha2, Ncr1, Serpina7, Ddn, Tasl, Cks2, Tfrc, Nckap5l, Hspb1, Pdgfc, Tubb4b, Grm7, Nqo1, Ggt6, Dhrs9, Nr1i3, 9230112J17Rik, Nat8f5, H4c9,
Nadk, Gins1, 9530039L23Rik, Stc1, Saa3, Mug7-ps, Crygn, Or14j3, Il12a, 2610318N02Rik, Irgm1, Vmo1, Muc5b, Mir22hg, Tuba4a, Fbln1, Fer1l4, AI182371, Hacl1, Gdf15, Sox9, Ido1, Kynu, Tmem19, Mad2l2,
Cfap276, Prelid2, Mmp3, Cyp2c66, Cftr, Ighv1-19, Psma1, Tal1, Tdo2, Nfkbiz, BC048546, Rmdn2, Ifi27l2b, Atp12a, Nfil3, Gm16551, Zfp36l1, Shroom1, Cyb5b, Ppp1r14d, Fam219aos, Tmprss7, Htatip2, Fabp2, 8030431J09Rik,
Saa1, Fam89a, Mbl1, Cyp2r1, Tekt2, Slc25a15, Mup6, Gm3643, Phlda1, Zfp607b, Tars1, Cyp2c38, Fgl2, Blvrb, Guca2a, Klra2, Kcne1, Rbm15, Rtp3, Leo1, Gtf2e1, Gp6, Psma6, 8030488J09RIK, Snhg14,
Abtb2, Aldh3b3, 2310035P21Rik, Desi2, Bhmt2, Gimap9, Moxd1, Fos, Nrarp, Clcnkb, Myom3, Tubb2a, Cldn15, Ehd3, Lonrf3, Il1b, Pid1, Dct, Cgn, Clpx, Dmbt1, Crp, Trex2, Apcs, Gins3, Saa2,
Fmo3, Aldh1b1, Acot9, Eya2, Nr0b2, Cyp2b10, Prkg2, Ces1b, Hoxd10, Gbp2b, Mdfi, Prap1, Olig2, Raet1e, Tuba1c, Best1, Tubb5, Ct55, Lrrc24, Trat1, Srxn1, Btla, Rlbp1, Acox1, Klra23,
Mpeg1, Mlkl, Trav5-4, Xlr3c, Igsf23, Prr16, Gbp3, Sack1e, Meiob, Jun, BC023105, Hoxa2, Fgf7, Fam222a, Ccdc80, Penk, Ang3, Disc1, Rpl11, Esrp1, Cyp2g1, Oit3, Nrip2, Lgalsl, 1810008I18Rik,
Tnfrsf13c, Gfi1b, Zgrf1, Plxnc1, Oasl1, Gpr155, Cxcl9, Heyl, Dnmt3b, Prxl2b, Plau, Ifih1, Defa23, Tmc5, Mmp19, Lrfn3, Dll4, Csmd3, Cyp7a1, Ece1, Chst13, P4ha2, Angptl8, Lcn12, Foxa2,
Pir, Dhx58, Rps12, Txnrd1, Has1, Arl13b, Hamp2, Tex26, Ca3, Actr2, Cry1, Irs1, Nts, Gem, Slamf1, Clec4d, Cish, Marco, Itgb7, Mybph, Tat, Cyp2b9, Nr2e1, Lrtm1, Dbndd1,
Ca9, Mcfd2, Hdhd3, Slc30a10, Chka, Ccl2, Trpv6, Rhox5, 2310007H11Rik, Ugdh, Psma4, Qprt

Down-regulated or lower (262):
1110018N20Rik, 1110035H17Rik, 1700001L05Rik, 1700080G18Rik, 1810010H24Rik, 1810055G02Rik, 1810062O18Rik, 2010003D24Rik, 2010107C10Rik, 2310001K24Rik, 2310068J16Rik, 2610027H17Rik, 2810416G20Rik, 2810449D17Rik, 3110005L24Rik, 3110045C21Rik, 3110070M22Rik, 4633401B06Rik, 4921504A21Rik, 4930555G01Rik, 4930579F01Rik, 4931408D14Rik, 4933438K21Rik, 6030422H21Rik, 6330549D23Rik,
8430432A02Rik, 9530053J19Rik, 9630019E01Rik, 9930024M15Rik, Aacs, Abhd17b, Acvr2b, Adgrf1, Albfm1, Apol10a, Arl4d, Arrdc2, Art5, Asap3, Atg14, B230217O12Rik, B930025P03Rik, Bach1, Bach2, BC043934, Bcas3, Bend7, Bhlhb9, C330020G15Rik, C730034F03Rik,
Calr4, Capn3, Caprin2, Carmil1, Ccdc15, Ccnd1, Cd5l, Cebpd, Cenpm, Ces4a, Chac1, Chlsn, Ciart, Cisd1, Col22a1, Coq10b, Cpa3, Crebrf, Cry2, Crybg2, Csad, Cyp4a14, Cystm1, D130060J10Rik, D830050J10Rik,
Dedd2, Dleu7, Dsn1, Dyrk3, E130102H24Rik, E130118H10Rik, E330013P08Rik, E430014L09Rik, Eda, Fam13a, Fanci, Fgfbp3, Fhip1a, Fkbp5, Fnd3c2, Fnip1, Foxo3, Gadd45g, Gal3st1, Gcnt2, Gdap10, Rgs16, Gm11767, Gm5296, GM7111,
Gpr12, Gpr158, Grem2, Grin3b, Gse1, Gtse1, Gucy2c, Hao2, Hmga2, Hmgcs1, Hrnr, Id1, Iffo2, Il12rb1, Il1rn, Itih5, Bri3, Jmjd4, Kank4, Kcnj11, Kiss1, Klf13, Klf9, Klhdc7a, Klk1b24,
Krt23, Lama1, Lars2, Lingo4, Lipg, LOC102638038, Lpar2, Lpin1, Lpin2, Lpl, Lrrc3b, Mafb, Maff, Matk, Mbd5, Mfsd2a, Mia2, Micu3, Mindy4, Mknk2, Mpp4, Mt1, Mvd, Mycn, Myot,
Naaladl2, Naga, Narf, Ncs1, Nek8, Neurl2, Nfkbia, Nlrp2, Nmrk2, Noct, Nr1d2, Nrtn, Nsun7, Omd, Ovgp1, Pcsk4, Per1, Per2, Per3, Pf4, Pfkfb3, Pigm, Pigt, Pim3, Pira2,
Plagl1, Plcxd3, Plekhf1, Plxnb1, Pnpla2, Pou3f1, Ppargc1b, Ppp1r3g, Prkca, Prok1, Prom2, Qtgal, Rara, Rasgef1b, Rbmxl2, Reck, Rgs18, Rictor, Rn18s, Rnase10, Rnf225, Rpusd3, Sel1l3, Serpina4-ps1, Serpina9,
Sft2d1, Sipa1l2, Slc16a11, Slc18a1, Slc20a1, Slc22a29, Slc23a2, Slc25a30, Slc25a32, Slc27a2, Slc2a5, Slc38a2, Slc44a3, Slc4a4, Slc5a6, Slc6a16, Slc9a3, Smad7, Smad9, Snhg3, Sod3, Spata2l, Spred2, Sqle, Sspn,
St3gal3, Sun2, Syne3, Syt10, Syt4, Tbc1d16, Tef, Tent5a, Tent5c, Terc, Tesmin, Tgm1, Tha1, Tmc7, Tmsb15l, Tns2, Tnxb, Trib3, Ttll13, Ube2ql1, Ube2u, Ulk1, Unc5b, Usp2, Vmac,
Wdr72, Wdr90, Wdr93, Wee1, Wipi1, Zbtb42, Zc3h8, Zc3hav1l, Zfp276, Zfp60, Zik1, Zmynd12
